Organism: Homo sapiens
Source: Harmonizome dataset CMAP Signatures of Differentially Expressed Genes for Small Molecules
Set type: small molecule perturbation
Association: gene-small molecule associations by differential expression of gene following small molecule perturbation
Measurement: gene expression by microarray

Increased expression (100):
CPA4, ISG20, CXCR4, PDE4B, CCNA1, ARL14, IL1RAP, DUSP5, LMCD1, PTGER2, MEF2C, CCN2, APOLD1, EGR2, ATXN1, RGL1, ABLIM1, IRS2, IL1A, NAV3, FGF13, RGS7, MYLK, IL1RN, RHOB,
ENC1, CSGALNACT2, DST, HBEGF, NEDD9, RGS4, BACH2, STOM, DNAJC12, ABHD6, TUFT1, AQP3, SERPINB2, IL11, PLPPR4, ARID5B, KCNJ2, HSPA2, LIPG, PTGS2, DUSP1, TNFRSF11B, MMP10, PTHLH, STC1,
DHRS9, RAPGEF5, CDKN1A, FYB1, FLRT3, NKX3-1, EPHA4, CDC42EP3, ST6GAL1, MTHFD2L, DUSP6, FABP4, RGCC, SETBP1, BCL6, ST3GAL5, CREB5, PLK2, IL33R, IL1R2, CD55, CPM, GEM, IL1B, MMP1,
CLU, HS3ST1, ADGRF5, EFNB2, RGS17, TUBAL3, TNFSF15, SYBU, SEMA5A, AHR, TAGLN3, ANGPTL4, DENND3, ELOVL6, TRIM29, CCDC68, BMP6, ETS2, CRISPLD2, THBS1, PTGER4, MMP13, BMAL1, MMP16, CYP1A1

Decreased expression (99):
ANKZF1 ARHGAP11A ARHGEF5 ATAD2B BCAS3 BRIP1 BRPF1 CCDC28A CDCA3 CLCF1 CNN2 CNTNAP1 COG7 CRBN CROCCP2 CTCF DCBLD2 DCLRE1A DNAJC2 DOLK DOLPP1 DPH2 DPM2 E4F1 EOLA1
EOLA2 EXOC3 EXOC5 FKBPL GABPA GATC GRPR GTF3C4 H2BC10 HINFP HIRA IPPK KCTD7 KDM4A KEAP1 KIAA0753 KLHL21 KLHL26 LIAS MCM10 MCOLN1 NECAB3 NEU1 NPM3 NXF1
ODR4 ORC1 P2RX4 PACSIN3 PIAS3 PLEKHM2 PLK1 POLR3F PPM1D PPP1R8 PPP2R2D PRKRIP1 PSENEN PTGFR PWP2 RAD54L RASSF1 RBM42 SAP130 SAP30L SCYL2 SLC25A28 SLC25A38 SLC5A6 SMAGP
SMTN STK16 STX4 STX5 SUOX SUV39H1 TACO1 TESK1 TIMM22 TLK2 TMEM115 TNFRSF12A TOE1 TRAPPC12 TRPM2 TSSC4 UBE2M VPS72 ZCCHC8 ZKSCAN4 ZNF124 ZNF263 ZNF282 ZNF586

Gene set: MS-275-7084
